Organism: Homo sapiens
Source: Harmonizome dataset Tahoe Therapeutics Tahoe 100M Perturbation Atlas
Set type: drug perturbation
Association: gene-drug perturbation associations by differential expression of gene following drug perturbation
Measurement: gene expression by RNA-seq

Increased expression (100):
CD36, PPFIBP1, OXR1, ANXA1, FERMT1, TXNRD1, LMO7, HSP90AB1, NEK7, GCLC, RBM25, TPR, AREG, SERPINB1, RNF43, CLTC, EZR, P4HA1, UBE3C, LAMC2, PABPC1, FAT1, RALGPS2, GOLGA4, MARK3,
TAF1D, RNF145, FAM3C, TOP1, NPM1, ARHGAP42, PPP2R2A, STRN3, PDLIM5, ZFAND3, DST, WAC, GPBP1, SCFD1, HSP90B1, DSPP, TOP2A, CARD16, DCBLD2, NFXL1, ROCK1, RUNX2, BIRC6, TXNIP, HMGB2,
AOPEP, LRP8, UBR5, FNBP4, PDE4B, PTBP2, GNAT3, KMT2C, ZNF638, BTAF1, HDAC2, MED13L, PRKDC, PDIA3, HSD17B12, TOP2B, POTEF, AVL9, LUC7L3, ESYT2, ITGA6, KTN1, NCKAP1, CSDE1, ZFC3H1,
TBL1XR1, PALS2, NFAT5, TGFBR2, NCOR1, HPGD, MYOF, CHD1, NKTR, VPS8, NPEPPS, MAP4K5, HNRNPU, RPS6KA3, UBR2, DSCAM, CD2AP, NEMF, ERO1A, BAZ1B, GSK3B, MLLT10, MTREX, DHX36, DNAJC5

Decreased expression (100):
- ACTG1 (actin gamma 1)
- GAPDH (glyceraldehyde-3-phosphate dehydrogenase)
- HSP90AA1 (heat shock protein 90 alpha family class A member 1)
- IER3 (immediate early response 3)
- EGR1 (early growth response 1)
- PTMA (prothymosin alpha)
- TMSB10 (thymosin beta 10)
- VCL (vinculin)
- TPT1 (tumor protein, translationally-controlled 1)
- FLOT1 (flotillin 1)
- FHIT (fragile histidine triad diadenosine triphosphatase)
- SLC2A1 (solute carrier family 2 member 1)
- RCOR1 (REST corepressor 1)
- RPL34 (ribosomal protein L34)
- LAMA4 (laminin subunit alpha 4)
- MPRIP (myosin phosphatase Rho interacting protein)
- RPS27A (ribosomal protein S27a)
- HMGA2 (high mobility group AT-hook 2)
- CD55 (CD55 molecule (Cromer blood group))
- GPC5 (glypican 5)
- RPL35A (ribosomal protein L35a)
- RPL37A (ribosomal protein L37a)
- UBC (ubiquitin C)
- RPLP2 (ribosomal protein lateral stalk subunit P2)
- LOC102724023 (glutamine amidotransferase class 1 domain containing 3B)
- RPL26 (ribosomal protein L26)
- RPL23 (ribosomal protein L23)
- ANXA2 (annexin A2)
- FRAS1 (Fraser extracellular matrix complex subunit 1)
- RPS24 (ribosomal protein S24)
- EEF2 (eukaryotic translation elongation factor 2)
- CUX1 (cut like homeobox 1)
- SGPP2 (sphingosine-1-phosphate phosphatase 2)
- FHL2 (four and a half LIM domains 2)
- SYNE2 (spectrin repeat containing nuclear envelope protein 2)
- CMIP (c-Maf inducing protein)
- RPS25 (ribosomal protein S25)
- RPS12 (ribosomal protein S12)
- AHNAK (AHNAK nucleoprotein)
- RPS17 (ribosomal protein S17)
- RPS3 (ribosomal protein S3)
- RPL9 (ribosomal protein L9)
- RPS8 (ribosomal protein S8)
- SLCO1B3-SLCO1B7 (SLCO1B3-SLCO1B7 readthrough)
- LAMB3 (laminin subunit beta 3)
- ACTN4 (actinin alpha 4)
- CCSER1 (coiled-coil serine rich protein 1)
- RPS5 (ribosomal protein S5)
- ITGB1 (integrin subunit beta 1)
- S100A6 (S100 calcium binding protein A6)
- ITGB4 (integrin subunit beta 4)
- NUP50 (nucleoporin 50)
- NTSR1 (neurotensin receptor 1)
- AGAP1 (ArfGAP with GTPase domain, ankyrin repeat and PH domain 1)
- RABGEF1 (RAB guanine nucleotide exchange factor 1)
- RPS29 (ribosomal protein S29)
- RPS21 (ribosomal protein S21)
- RPS13 (ribosomal protein S13)
- SQSTM1 (sequestosome 1)
- LOC112694756 (uncharaterized LOC112694756)
- DUSP4 (dual specificity phosphatase 4)
- ARL6IP1 (ARL6 interacting reticulophagy regulator 1)
- LRRFIP1 (LRR binding FLII interacting protein 1)
- RPL19 (ribosomal protein L19)
- ZFP36L1 (ZFP36 like 1 zinc finger CCCH-type)
- JARID2 (jumonji and AT-rich interaction domain containing 2)
- RPLP0 (ribosomal protein lateral stalk subunit P0)
- NDRG1 (N-myc downstream regulated 1)
- RPL37 (ribosomal protein L37)
- RPS23 (ribosomal protein S23)
- RPS19 (ribosomal protein S19)
- RPL12 (ribosomal protein L12)
- RPS6 (ribosomal protein S6)
- CTSB (cathepsin B)
- EEF1A1 (eukaryotic translation elongation factor 1 alpha 1)
- RPS15 (ribosomal protein S15)
- SORL1 (sortilin related receptor 1)
- CHRM3 (cholinergic receptor muscarinic 3)
- EFNB2 (ephrin B2)
- ZSWIM6 (zinc finger SWIM-type containing 6)
- KLF6 (KLF transcription factor 6)
- HSPA5 (heat shock protein family A (Hsp70) member 5)
- GPHN (gephyrin)
- PMEPA1 (prostate transmembrane protein, androgen induced 1)
- RAB7A (RAB7A, member RAS oncogene family)
- RPLP1 (ribosomal protein lateral stalk subunit P1)
- KLF5 (KLF transcription factor 5)
- RPS20 (ribosomal protein S20)
- RPL27A (ribosomal protein L27a)
- P4HB (prolyl 4-hydroxylase subunit beta)
- GPRC5A (G protein-coupled receptor class C group 5 member A)
- TPM4 (tropomyosin 4)
- RPL38 (ribosomal protein L38)
- RASAL2 (RAS protein activator like 2)
- CREB5 (cAMP responsive element binding protein 5)
- TRAF3 (TNF receptor associated factor 3)
- SLC7A1 (solute carrier family 7 member 1)
- SLC16A3 (solute carrier family 16 member 3)
- KDM4B (lysine demethylase 4B)
- NR4A1 (nuclear receptor subfamily 4 group A member 1)

Gene list: Berberine (chloride hydrate)_SW48
Berberine (chloride hydrate) perturbation in SW48 cell line (Tahoe Therapeutics)
